# Mn1 reotrviral delivery of MN1 or MN1VP16 fusion for transcriptional mouse GSE48819 sample 1559

Organism: Mus musculus
Source: Enrichr library Gene Perturbations from GEO
Set type: genes differentially expressed after knockdown, knockout, mutation or overexpression of the named gene
Resource: http://www.ncbi.nlm.nih.gov/geo/

Up-regulated or higher (285):
Ear12, Hal, Capn2, Ifitm1, Tpm4, B3gnt8, Nhsl2, 6230424C14Rik, H2-M3, BC035044, Fgl2, Id1, Sgms2, BC064078, Unc93b1, Iigp1, Ptger2, Serpina3g, Nfkbiz, Lrg1, Mzb1, Ifit1, Spib, Ly86, Ifi209,
LOC433053, Asprv1, Gpx3, Dusp1, Btg1, Cd79a, Mcub, AI839979, Lrrk2, Id2, F10, Klf4, Cebpb, Ctsh, B4galt6, Ccl9, Psap, Tiparp, 2010109K09Rik, Tnfsf13, Nxpe4, Prxl2b, Apoc2, Ear2, Sell,
Nrp1, Gpr18, Man1c1, Atf3, A230058F20Rik, Pde3b, Kctd12, Elane, Soat1, Ctsb, Milr1, Prtn3, Lgmn, Cxcl2, Mefv, Fn1, Met, Maob, Fos, C030046G05, Eif2s3y, Otos, Slc16a7, Igkv6-23, Ms4a6b,
Il13ra1, Emb, Lgals3, Lpl, Igh-VJ558, Mndal, Ccl6, Tmem106a, Rhob, Ceacam1, Ifit1bl1, Gpc1, Pmaip1, Fcer1g, Btg2, Nr4a1, Myadm, Nlrc5, Bex6, Pde4d, Abca9, Fcgrt, Gpr183, Tph1, Csrp2,
Cst3, Gsr, Rasa4, Klra2, C4b, Pirb, Tm6sf1, Bach2, Lifr, Mrc1, Gbp2, Csf2ra, C2, Lmo1, Dram1, F13a1, Gatm, Ms4a6c, Ccr1, Klrb1f, Ier3, Kdm5d, Itgam, Ccl5, S100a4,
Lair1, Gbp6, Wfdc17, Aif1, Rin2, Rassf4, Ms4a6d, Fxyd5, Sgpp1, Fcgr4, Pla2g7, Tesk2, Sting1, Csf1r, Dusp6, Ifitm6, Napsa, Txndc5, Irf5, Arhgef37, Cd68, Socs3, H2-Q8, Egr1, Ccl3, 5031439G07Rik,
Cd52, Esyt3, Aldh3b1, Ms4a3, Usp18, Arid5a, 2210406H18Rik, Stard8, Ifi27l2a, Ifi213, Adss1, Ifitm3, Ifi211, Pira2, Ebi3, Phf11d, Cxcl10, Pira1, Mgam, Iglc2, Cd14, Rbms1, Iglc3, Jun, Sowahc,
Cysltr1, AI607873, Foxd4, Tgfbi, Stag3, Daglb, H2-Eb1, Raph1, Plekho1, Hspa1a, Clec4a2, Ccr2, Hsd11b1, Prss16, Nlrx1, Ldlrad3, Gpr35, Mras, 2900076A13Rik, Rnase4, H2-Q7, Kcnk6, Fcnb, Evl, Cd302,
A130078K24Rik, Gca, Mx1, Ptpro, Ly6a, Gvin1, Klra17, Cd74, Gm2a, Adgre4, Ethe1, Ctss, Zfp36, Nod1, Prickle2, Cybb, C1ra, Tlr1, Scpep1, Irf8, Ifi205, Igkv8-30, Bcl3, Ptpn22, Fosb,
Plaur, Themis2, Sult1a1, Jchain, C3, Spi1, AW112010, Tmem178, 5330406M23Rik, Ddx3y, Dio2, Map3k8, Adgre1, Il1r2, Fndc3b, Rasgrp3, Ifit3, Tifab, Vpreb1a, AB124611, Mdfic, Ms4a4c, Sgk3, Tfec, Pld4,
Acvrl1, F5, Ly6c1, Ifit2, Gbp10, Tusc1, P2ry6, Zc3h12d, Pou2af1, Mansc1, Gpr15, Klf2, H2-Q6, Dusp22, Plbd1, Mpeg1, Hck, Slc36a4, Dmxl2, Zbp1, Gbp3, Junb, Clec5a, Cfp, Slc28a2,
Clec4a3, Pik3r6, Hpse, H2-Aa, C130050O18Rik, Lsp1, Ugt1a10, Slpi, Plxnd1

Down-regulated or lower (314):
Plvap, Myc, Trim32, Cpox, Xlr3b, Heatr3, Mllt3, Cenpv, Paqr9, Msrb3, Tjp1, Nedd4, Smim1, Pitrm1, Garem1, Prkch, Shank3, Ipo4, Slc22a3, Fhod3, Slc26a4, Ly6d, Zfp239, Pla2g12a, Twist1,
Hmgcs2, Tmem64, Prdm5, Gria2, 2010204K13Rik, Enpp1, Adcy6, Pex11a, Trgv3, Clybl, Tac2, Xrcc5, Cldn13, B3galnt2, Rab38, Adgrg2, Rrad, Clca1, 1110002E22Rik, Otub2, Sox21, Ehbp1, 2810025M15Rik, Lpin1, Epor,
Gstt1, Pgap4, Tpd52l1, Btnl10, Tnik, Fabp7, Gfi1b, Scai, Meis2, Gm20161, Zmat3, Sfrp2, Plpp1, Tfr2, Ca1, Nckap1, Bex1, Parm1, 5830408B19Rik, Kcnn4, Icam4, Tceal9, Fam174b, Stxbp1, Tulp2,
Akr1c19, Slc14a1, 2900006B11Rik, Pcsk6, Zfp503, Trgv4, Kel, Cela1, Npy, Mylpf, L2hgdh, F2r, Hoxa11, Xist, Gypc, Tspo2, Mthfd1, Cdk5rap1, Aqp1, Mfsd2b, Sucnr1, Hmgb3, Spta1, Sgk1, Asb17,
Slc43a1, Reno1, Slc18a2, A730089K16Rik, Mt2, Reep6, Prkd1, Pus7, Il31ra, Tut4, Ak5, Kif26b, Hlf, Adamts20, Ctse, LOC100505088, Myh3, Ubac1, Gm19544, Usp10, Calml4, Enpep, Zfpm1, Snhg4, Bex3,
Dnajb2, A730054J21Rik, Blvrb, Fyn, Abcb4, Il1rl1, 4921525O09Rik, Mboat2, Hmga2, Gab1, Slc35d3, Erv3, Prelid2, Lypd6b, Col5a1, Mtfp1, 6720475J19Rik, LOC433197, Gpr174, Ddx4, Prdx3, Cdkn2b, Gnb1l, 6030498E09Rik, Abcb6,
Lrrc42, 9530057J20Rik, Adgrl2, Cacna1c, Bag2, Tceal1, Crim1, Stard10, Alad, Gp1ba, Minpp1, Folr1, Wdr55, LOC100505067, Ppm1e, Golm2, Gnb4, Ninl, Fbp2, 2310022B05Rik, Fabp5, P2ry14, Zfp667, Rhag, Gmpr,
Bloc1s5, Dctd, Rab40b, Tenm4, Rab4a, Sdsl, Lat, Samd14, Slc38a5, Nt5dc2, Tspan33, Sapcd1, Golm1, Gstm5, Gata1, Ermap, Aldh1a7, Lmcd1, Aqp9, Irs2, Ttc27, Ca2, Phlda3, Nefh, C2cd4b,
Trav17, Nipa1, Dcaf4, Mcpt8, Csgalnact1, Hsph1, Col6a3, Grhl1, Cd55, Kif3a, Hes1, A330001L22Rik, Igfbp5, Il6, Dync2i1, Il20ra, Snord47, Pvt1, Hmgn3, Echdc1, Cyb561, Unc5cl, Clcn3, Spire1, Serpinb9,
Tmtc2, GM3601, Hoxa10, Tshz1, Pheta2, Crhbp, Hemgn, Csrp3, 2610300M13Rik, Hnf4a, Aldh1a1, P4htm, Podxl, D930003E18Rik, Chchd2l2, Pfkm, Klf1, Igf1, Epdr1, Gcsh, Ddit4, Cdh9, 6720422M22Rik, Erdr1x, Ahsp,
Gdpd1, Rarres1, Tars3, F630007L15Rik, Sqle, F2rl3, Bzw2, Ldhc, Rhd, Dpt, Prdx2, Adgrg6, Ces2g, Ntn4, A030001D16Rik, Gdf3, Cpt1c, Ms4a2, Gata2, Adgrd1, Mylk3, Myo16, Mettl8, Arhgap44, Snhg3,
Esrp2, Elovl6, Cma1, Sox6, Ptgr3, Tmem41a, Elp4, Retsat, Pramel25, Gpx7, Pawr, Dsp, Alkbh8, Timp3, 1700006J14Rik, Padi3, Flt3, C77097, Clstn1, Adgrg1, Zfp229, Mterf2, Bbs12, Slc22a23, Serpinb6b,
Tnni3, Socs2, B3glct, Gramd1c, Slc45a3, Gml2, Fam98a, Mtap, Glo1, Smyd2, Sphk1, Tal1, Septin8, Osbpl1a

Study: GSE48819
